Organism: Homo sapiens
Source: Enrichr library RNAseq Automatic GEO Signatures Human
Set type: genes differentially expressed between conditions of a GEO RNA-seq study

Up-regulated or higher (249):
C4orf33, SAMD9, PCGF5, NLRC5, SMTNL1, SYNPO2, TRIM25, SIDT1, CLTRN, IL4I1, HCG4P7, CPEB2, JADE2, IFIH1, SMCHD1, DHX58, TLK2, IFIT2, DTX3L, PARP12, WASHC4, BTN2A1, RUBCN, TRIM5, STAT2,
TLDC2, CCL8, BCL2L13, THEMIS2, SERTM2, HELZ2, SUSD3, BST2, OASL, LY6E, PSMB8, IFI27, TMEM106A, RABGAP1L, HLA-F, DNAJA1, MX2, PNPT1, UBE2L6, SP100, RNF213, APOL2, MOB3C, PLAAT4, SLC2A12,
PSME2, HDX, CMPK2, FLT3LG, IFI16, RP11-468E2.4, PDCD1, RBM11, OAS3, NUB1, SECTM1, LGALS17A, XRN1, BTN3A1, GTPBP1, OAS1, BLTP3A, RP11-420K14.3, HIRA, HRK, APOBEC3G, ISG15, PLSCR1, SLC25A28, PHACTR4,
TRIM26, HSH2D, SLC15A3, GBP1, ANGPTL1, HLA-C, SP110, NT5E, LAMP3, ETV7, ASAH2B, CXCL10, MAX, TAGAP, H2AC6, RUFY4, ISG20, MYD88, XAF1, MOV10, MAS1, BTC, ZNF107, C1orf116, TMEM62,
TRIM69, GBP4, GIMAP2, STAT1, PARP9, TRIM21, DNPEP, FAM111A, INPP4B, JAK2, PLEKHG7, NT5C3AP1, SMG1P3, RTP4, RGPD5, TRAFD1, TRIM56, IFI35, HLA-E, PSMB9, RSAD2, TRIM14, N4BP1, SIGLEC1, RBM43,
APOBEC3F, KLHDC7B, MFSD12, GBP5, TYMP, RIGI, MBL1P, ATP10A, PML, ZBTB33, ZC3HAV1, IRF7, LAP3P2, TRIM22, CHMP5, FMR1, BATF2, PARP14, ANKIB1, RMI2, IL1RN, HERC5, FAM231D, RNF114, HERC6,
IFI44L, SAMD9L, ADAR, EIF2AK2, ZNFX1, HESX1, ANO7L1, MLKL, RBCK1, DDX60, TAP1, RICTOR, RNF31, IFI6, GNB4, PRKD2, XXBAC-BPG246D15.9, BRCA2, ZFYVE26, GMPR, IL7, C6orf62, CARINH, CD274, ERAP1,
ANKFY1, IFIT5, GIMAP6, H2BC18, WARS1, IFITM1, TDRD7, CNP, MICB, TAP2, UBA7, NOD1, SAMHD1, DDO, OGFR, IFIT1, NBN, TRANK1, RNF19B, USP18, PSME1, SHFL, STX17, CXCL11, IRF9,
USP25, GIMAP7, UNC93B1, GSDMD, TRIM34, GIMAP4, PSMB10, SP140L, TNFSF13B, SPATS2L, ZBP1, PARP10, LGMN, MX1, TLE4, TREX1, BTN3A3, H2AC19, CMTR1, LAP3, PI4K2B, IFIT3, AC009950.1, RAB8A, TRIM38,
H2BC21, GBP1P1, TTC38, HCG4P11, CYP2J2, DDX60L, NMI, TMEM140, ZCCHC2, KIAA0040, RET, IL18BP, PHF11, APOL6, OAS2, CD68, IFI44, SHISA5, NT5C3A, NEURL3, FBXO6, EPSTI1, LGALS3BP, SCLT1

Down-regulated or lower (250):
TTC3, ARL3, RP5-994D16.12, CCNY, ITGA9, ITGAE, RINL, PVRIG, NECAB3, CAMKMT, EIF3L, DDN, ITGB2, SAT2, FAM168B, ACO1, TOP6BL, MT-CYB, BAD, CLBA1, RPL23AP82, IMMP1L, ISYNA1, ALOX5AP, RP4-669L17.8,
TRAPPC6A, LONRF2, IQSEC1, MLST8, TBC1D22A, CAMK2N2, ZHX1-C8orf76, TNFSF12-TNFSF13, SPDYE2B, TYMS, CAPS, DYNLT2B, DPCD, SMIM11, AGAP1, GCHFR, PRKAR2A, RP11-211N8.3, AC109486.1, CTD-3074O7.11, SLC39A8, GSTM3, SDHAF4, PSENEN, SPIDR,
KCNRG, PRR7, IL17D, FEZ1, ETV4, MMP9, CHCHD10, PHEX, SLC22A3, LNPK, C12orf75, NDUFAF8, HSD11B1L, SLC2A4RG, ABHD14B, TM7SF2, RP11-98J23.2, MT-ATP8, SCRT1, GABRA2, KRT10, ARF5, C17orf58, RAC3, CACNA2D3,
CFAP157, PSD3, CKMT2, C16orf95, GPR82, LLNLF-173C4.1, KLHDC2, PRKCA, ITGA8, PRADC1, EVI2A, ABCA17P, RBP7, GAS1, KDELR3, EIF3FP3, BCL2L2-PABPN1, CHM, HYAL3, GINS4, PPAN-P2RY11, MEX3B, REPS2, BICD2, AS3MT,
CERK, CFAP36, TMEM106C, ERLIN2, FAT1, TUBB3, MAP1LC3A, NDUFA11, RTN2, CPD, VAT1, DACH2, MYL6B, TWSG1, DYSF, NT5DC2, TMEM168, PCDHA3, AC009014.3, LRRC49, SWI5, POLR2J4, WDR54, ZNF232, SLC39A4,
OLFM1, ASIC1, MYOM1, KYAT1, ATP6V1E2, GLS2, NEK10, GALNT11, RPL7AP66, OAT, F12, FLYWCH2, LMNB1, UBE4B, CCNDBP1, CH17-39B16.1, TTC34, EIF3F, SYTL1, STMN1, CDRT4, ZMYND10, RP11-196G11.1, A1BG, SMYD3,
FLRT2, PNMA6A, BP-21201H5.1, H2AZ2, MTCO2P22, TRIQK, GCAT, STX10, FNDC11, RP11-411B6.6, RP11-298I3.5, TMCO6, CTAGE6, UNC5A, SNCB, MZT2B, CEBPZOS, SLC25A6, PAPSS2, CCDC78, TTC39C, ASB1, SOCS7, PROS1, ARB2A,
SETD7, IFITM10, PLA2G12A, EEF1A1P2, TIPE1, ST6GALNAC6, PTGR1, STARD10, GLTP, CMTM4, CMC4, RNF130, DCTN2, AC010547.9, NME4, NSMF, ALDH7A1, FCGR2A, MSMP, RAB27A, TNFRSF10D, PCDHA10, VKORC1, GPATCH11, ARL10,
ZNHIT1, RP11-5A19.5, LRFN4, TMEM163, FABP4, SORL1, REX1BD, TMEM256, IMMP2L, GGH, ZNF219, PIERCE1, DRAXIN, RRM1, SNHG28, SLC9D1, METTL26, UBTD1, BRI3BP, ISCA1P1, GOLGA8N, SPATC1L, PDLIM2, RPS20P22, C9orf43,
FBXO25, HEMK1, VPS51, IMPDH1, MTURN, MT-ND4L, GPX4, CBY1, SRSF8, CLN8, SMIM10L2B, GET1, DNAJC25-GNG10, PHKB, PCDHGB6, MPP7, CENPW, ENDOG, RFLNB, MXD4, DHRS13, PRDX5, AC007318.5, NCAPG2, RP11-231P20.2

Gene set: Β-Cells Interferon-Α Pnpt11-Mir-26A-Tet2 Autoimmune GSE124810 1
Study: GSE124810
